GHRELIN
Homo sapiens, PTMsigDB

Category: sites that change under a treatment, curated by PhosphoSitePlus

Proteins with sites that go up (3):
- MAPK1 (mitogen-activated protein kinase 1): T185 up; Y187 up; PMID 17106060, 19888469
- AKT1 (AKT serine/threonine kinase 1): S473 up; PMID 21900501, 19888469, 17106060
- MAPK3 (mitogen-activated protein kinase 3): T202 up; Y204 up; PMID 17106060, 19888469
